Gene set: tropicamide-2309
Species: Homo sapiens
Database: Harmonizome dataset CMAP Signatures of Differentially Expressed Genes for Small Molecules
Set type: small molecule perturbation
Association: gene-small molecule associations by differential expression of gene following small molecule perturbation
Measurement: gene expression by microarray

Increased expression (100):
GLYR1, SRCAP, TMPRSS15, ZNF532, LRRC15, KREMEN2, TAOK2, NOX1, TM4SF4, LIMCH1, CD8A, SGCD, ALDOB, CCR5, NCAPH2, MLXIPL, MED25, VPS13B, RASL11B, PARVB, SLC66A1, PKD1L1-AS1, MUC5AC, HAO2, CD300C,
RMND5A, EGFR, KATNB1, MTCP1, TTC39A, TBC1D2, CNPY4, FGR, DHX34, PLTP, JPH3, CBFA2T2, TM4SF5, SLC34A1, SSX3, MR1, TBXA2R, ADAM22, TMOD1, PDE5A, ENPP2, PTCRA, SPDEF, GNA15, BORCS6,
IGFBP5, SPN, HIPK3, GSK3A, IRF2BP1, SLC34A2, SPRR1B, CDKN2A, REC8, HOXA6, PLCD1, SIM2, INA, DUSP9, PVRIG, GPR15, SLIT1, MTMR3, ALPK1, MAPK14, LOXL3, KLHL20, F5, CDC42BPA, MAP4K2,
HPGD, TRIM10, GPSM3, COL6A1, DNALI1, AQP5, CEACAM7, MTHFR, MAP3K1, CD80, POU3F4, ACRV1, CACNB1, PHAF1, ECE2, SNCAIP, NR6A1, NR5A2, PCDH1, POU4F1, CDC25A, ARHGAP33, RYR1, ACSF2, ID4

Decreased expression (99):
ADCY7 ARHGEF5 ARID3B B3GNT4 BBS7 C19orf73 C1orf159 CA5BP1 CAMK1 CCNO CCT6B CCZ1B CDC42EP1 CLCN6 CUL9 DDIT3 DOK2 DUSP2 DUSP5 DYSF EGLN3 EHD3 ERN2 ERO1A ETAA1
EXO5 F3 FAM184A FBXO2 FBXW7 FKBP10 FLJ11710 FOXI1 GPRIN2 GUSBP3 H2AC16 HPN IDI2-AS1 INTS11 ITGA3 KCNN2 KEL KIAA0319L KIFAP3 KLHL25 LHX1 LSM14B LYRM9 MAGEB2 MED15
MICAL1 NDUFAF7 NIPSNAP2 NPFFR1 NRSN2 PCDHB13 PCOTH PLEKHA6 PLEKHM2 PLEKHO2 POLR3D PRF1 PROS1 PRSS16 PTK6 PTPRS QTRT1 RFTN1 RHPN1-AS1 RNF170 SEMA7A SIGLEC15 SIK1 SLC17A5 SLC29A3
SLC8B1 SLIT2 SNHG3 SPINK5 SPON2 TBKBP1 TCP10L3 TFAP4 TICAM1 TM6SF1 TMC5 TNFSF9 TOP6BL WDR19 ZBTB48 ZNF141 ZNF180 ZNF253 ZNF329 ZNF365 ZNF506 ZNF510 ZNF747 ZNF862
